FAM98B
Homo sapiens, CM4AI KOLF21J CRISPRi Gene Perturbation Atlas, Harmonizome

Up-regulated genes (471):
ABCC10, ABCC8, ABHD14A, ACAP3, ACSS1, ACTR3C, ADAM12, ADHFE1, AFP, AGMAT, AHR, ANKRD39, ANKRD55, ARC, ARHGAP27, ASDURF, ASNS, ASPN, ASXL3, ATF5, ATP5MC3, ATP6V1G2, B3GAT2, BASP1, BBOF1,
BBOX1, BCHE, BIK, BMP1, BPHL, BPNT1, C11orf42, C13orf42, C14orf39, C14orf93, C16orf78, C16orf96, C1orf105, C1QTNF12, C1QTNF2, C22orf23, C5orf63, CA2, CADM2, CALB1, CAMK1G, CAPN2, CBFA2T3, CBLN1, CCDC120,
CCDC163, CCDC22, CCDC63, CCDC78, CCNI2, CCNK, CD40, CD79B, CDC50B, CDCA2, CDCA7L, CDH17, CDKN2D, CDNF, CDPF1, CEACAM19, CEL, CES3, CFAP161, CFAP410, CFAP44, CFAP58, CHL1, CKS1B, CLDN1,
CLGN, CLPSL2, CNFN, COBLL1, COL12A1, COL24A1, COL5A3, COLGALT2, COLQ, COX7A1, CPSF1, CPT1A, CRYGB, CSNK2A1, CST6, CYP26C1, DCUN1D1, DDX49, DEGS2, DHTKD1, DIABLO, DOC2A, DRC12, DSCAM, DTYMK,
DUOX1, E2F2, EBF2, EDDM13, EEF1A2, EFNB1, EHD1, EIF1, EIF4EBP1, ELN, ENC1, ENO3, ENPP2, ERV3-1-ZNF117, ESD, EVPLL, FABP5, FAM151B, FAM162B, FAM194C, FAM3A, FAM9B, FAR1, FBLN5, FBP2,
FBXO44, FCHSD1, FRMPD4, FTL, GABRA1, GALNT9, GALR2, GAMT, GAPDHS, GARNL3, GCSAM, GMPPA, GMPR, GNB5, GNRH1, GOLGA8H, GP6, GPD1L, GPKOW, GPR153, GPR157, GPR18, GRIA4, GSDMB, GTPBP8,
H2AC17, H3C7, HAAO, HAPLN4, HARBI1, HBEGF, HDAC3, HHIPL1, HINT2, HLA-DRA, HLA-DRB1, HMGB1, HPCA, HPGD, HPSE, HSP90AA1, HSPB1, HSPBP1, IER2, IFFO2, IGFBP5, IL10RB, IL18BP, IL23A, ILKAP,
IMMP1L, IMPDH2, INHBE, IRAK1, ITGB4, ITM2C, KCNH6, KCNJ6, KCNK13, KCTD21, KLF11, KLHDC3, KREMEN1, L1CAM, LGI4, LIMCH1, LIN7B, LIPT2, LMF1, LOX, LRCH4, LRFN4, LRP1B, LRP2, LRRC51,
LSM5, LSMEM2, LTBR, LYG2, MAD2L1BP, MANEA, MANF, MAP1LC3A, MAP4K2, MAP6D1, MAPK15, MAPK8IP2, MAPKBP1, MATN1, MBNL3, MCAM, MED31, MEIOB, MELTF, METTL13, METTL17, MFSD2B, MIF, MLKL, MMD2,
MOB2, MOB3C, MOCOS, MOSPD2, MRAP, MRPL42, MRPL52, MSH4, MTA3, MTNR1A, MTURN, MUC12, MVK, MXD1, MYLK4, NADK, NANOS1, NAT9, NATD1, NDRG1, NDUFB9, NGF, NIT2, NLRC4, NLRP6,
NODAL, NPFFR2, NPHP1, NPIPA7, NPPC, NRBP2, NSUN4, NTF3, NTF4, NTNG1, NUDCD1, NUDT12, NUDT19, NUFIP2, NUTM2G, NXNL2, NXT1, ODAD3, OLFM3, OPN1SW, OSCP1, OSMR, P2RY12, P2RY6, PAIP2B,
PARS2, PCDHA9, PCDHB15, PCDHGA7, PCDHGC3, PCM1, PCSK2, PCYT2, PDK3, PDP1, PEAK3, PEBP4, PEX12, PGF, PGLYRP1, PHEX, PIGO, PITPNM1, PITPNM2, PKD2L1, PLA2G7, PLAGL1, PLAU, PLIN4, PLOD3,
PLPPR3, PM20D1, PNPO, POLM, POPDC3, POU2F3, PPARG, PRDM5, PRKCQ, PRMT2IP, PRNP, PROKR2, PRPF39, PRR14, PRSS16, PSMB2, PSME3, PTGES3, PTGES3L, PTGR3, PTRH1, PUDP, PXDNL, RAB30, RAB37,
RABEP1, RACK1, RAMP1, RARRES2, RASA4, RASAL1, RBKS, REC8, RELB, RELN, RGP1, RGS14, RHOA, RIN2, RIN3, RNF113B, RPL12, RPL34, RPS13, RPS18, RPS23, RPS7, RSPH10B, SAC3D1, SCD5,
SEC14L6, SEPHS1, SERTAD1, SETD3, SGCD, SGCE, SH2D7, SHISA8, SIDT2, SKIL, SLC10A4, SLC13A5, SLC1A4, SLC25A3, SLC30A10, SLC38A5, SLC75A1, SNAI3, SNRPD2, SNRPN, SNX21, SOX10, SOX8, SPAG16, SPATA17,
SPATA18, SPATA20, SPDYE10, SPDYE2, SPMIP2, SPOUT1, SREBF1, ST13, STAT4, STOML1, STXBP2, SULT1A3, SULT2B1, SUV39H1, SYCP2L, SYF2, SYNCRIP, SYNE1, SYNGR3, SYNM, TACR1, TAF3, TAF9B, TAMALIN, TAP1,
TBL1X, TDRKH, TESMIN, TFDP2, TGFB1, TGFBI, TGIF1, TIMM10, TIMP4, TIPIN, TJP3, TMEM121, TMEM167B, TMEM169, TMEM240, TMEM269, TMEM31, TMPRSS11A, TMSB15C, TNN, TP53INP1, TRIM39, TRMT13, TRPC6, TSGA10IP,
TTLL11, TUBA3D, TUBA4B, TULP1, TULP2, TXNL4B, U2AF1L4, UGT1A8, UQCRB, USP21, USP44, VEPH1, VGF, VPS29, WBP2NL, WDR5B, WDR88, WDR91, WIZ, WNT3, XKR7, YBX2, ZC3H12A, ZCWPW1, ZDHHC24,
ZFAND4, ZGRF1, ZNF157, ZNF213, ZNF222, ZNF224, ZNF234, ZNF283, ZNF284, ZNF285, ZNF37A, ZNF425, ZNF513, ZNF559, ZNF57, ZNF610, ZNF706, ZNF763, ZNF860, ZNF92, ZSCAN29
